Gene set: BRD-K25737009_-666_NCIH596_6.0_h_40.0_um
Species: Homo sapiens
Database: Harmonizome dataset LINCS L1000 CMAP Signatures of Differentially Expressed Genes for Small Molecules
Set type: small molecule perturbation
Association: gene-small molecule associations by differential expression of gene following small molecule perturbation
Measurement: gene expression by L1000 assay

Increased expression (114):
1060P11.3, AARS1, ABAT, ACP5, AQP1, AREG, ARL4A, ATF3, ATF4, BIRC2, BLNK, BTG3, CA1, CCL13, CCL18, CCNG2, CD24, CD55, CEBPG, CHGB, CHIC2, CLEC3B, CLIC4, CREB3L2, CREM,
CTSC, CXCL14, CXCL2, CXCL3, DDIT3, DNAJB1, DNAJB9, DNAJC12, DNAJC6, DUSP1, DUSP6, EDEM1, EIF2AK3, EPAS1, EREG, ESR1, F2RL1, FOSB, FOSL1, GADD45A, GFPT1, GTPBP2, H1-0, HBD, HERPUD1,
HMOX1, HOPX, HS3ST2, HSPA13, HSPA6, IGHM, IGKV4-1, IL17RB, IL1R1, JUN, KCTD5, KLF4, KLF6, KRT6B, LTF, MAFF, MAN1A1, MAP1LC3B, MAP7, MAPK13, MCL1, MCOLN1, MFAP5, MS4A1, MT1E,
MYC, NFIL3, NFKBIB, PCSK1, PELI1, PHLDA1, PHLDA2, PLAGL1, PLAU, PMAIP1, PMP22, PON3, PPP1R15A, PSME4, RAB38, RALGDS, RHOB, RIOK3, RNF167, SAT1, SCGB1D2, SCGB2A2, SDC4, SEC61B, SELENOP,
SFTPA2, SFTPB, SLC34A2, SLC3A2, SPATS2L, STX1A, TGFBR2, TRIB3, TSC22D3, TUFT1, VAMP8, WT1, XBP1, ZNF91

Decreased expression (67):
ACTA2 ACTG2 ADAM10 ADD3 AKR1C2 APOL1 ATP2B4 B3GNT1 C1R C1S C2CD5 CCNA2 CCNG1 CX3CR1 DAG1 DLGAP5 DUSP22 ENO2 EXOSC4 F12 FASN GAS1 GJA1 GLUL GNG11
GPC1 GYG2 HEG1 HLTF HSPA2 HSPA8 IFITM2 IMPA2 INPP4B ITGA4 KANK1 KRT19 LAMA4 LAMC1 LBH MARCKSL1 MNDA MRPS2 NQO1 NXN PCGF2 PFN2 PIK3C2B PLAC8 PLK1
PODXL PRR7 PRSS23 RRM2 S100A8 SET SLC4A4 SLC5A6 SORL1 SULF1 TARBP1 TKT TNFRSF11B TPM2 TUSC3 TYMS UCHL1
